Organism: Homo sapiens
Source: Enrichr library L1000 Kinase and GPCR Perturbations
Set type: genes differentially expressed after knockdown, knockout, mutation or overexpression of the named gene
Resource: https://clue.io/

Up-regulated or higher (300):
CLCN1, AKAP8, PPIP5K1, MRAS, CFAP46, PFKFB4, SLC19A4P, KIT, DLG2, TSKS, PDPK1, CEP41, CNNM1, PDPR, OSBPL7, SSTR1, ZNF432, EGR4, NRSN2, LOC284244, ATF6, CCDC82, FMO6P, PREX2, POFUT2,
PRPH2, H2AC4, PVT1, KCNAB1, ATG4A, MOS, FTSJ1, LINC01711, RRP12, NF2, MAPK4, ASMTL-AS1, GNAT2, CSF2, LOC729164, GPR157, H4C2, KCNJ14, CCDC22, MAS1, MAU2, PECR, FZD8, TAOK2, H2BC15,
USP2, PHF8, ENOX2, BMP3, MYOD1, PACS1, MYO3A, DDX28, ATXN8OS, SUV39H1, GNG13, CDK20, C2CD2L, HR44, SAG, GDF9, NTNG1, TNFRSF4, KRT35, CDK5R1, FGF18, ATOSB, YIPF6, VIPR2, BCL10,
BAG5, TRAPPC14, PCDHGB5, MAPKAPK2, KRTAP1-3, MKRN2, RSU1, CYP2U1, GUCY2F, TCF20, SETD3, ABCD1, PRAMEF12, LINC00574, SMR3A, GUCA1A, OR3A3, NPAS2, COPB2, CASR, KRT83, ZNF428, MTUS2, SLC8A1, TPT1,
GABRA4, GHRHR, CMKLR2, HUWE1, BRF2, DNAAF8, AP4S1, EPHA3, NOL10, BCL2L10, CIRBP, GPR137, IL1B, ADGRB3, PDE10A, PKNOX1, GPR12, FAM182B, APOBR, INE1, NOL4, DNM2, SLC25A4, SLC25A42, FGF7,
ANP32CP, SHANK2, CRYAA, SOX9, GPR31, CAMK2B, DNAH17, GNAT1, MRPL41, H4C5, CDKN2D, DENND6B, SIGLEC8, DHRS7, PRKAA2, TMEM8B, LINC02249, SLC7A4, KCNA10, ANKLE2, SH3BP2, INTS3, H2AC18, PIK3IP1, PRKACA,
RPS18, UBE3A, STEEP1, ZFYVE9, OSBP, AGAP2, ACOX1, CHRNE, ST7L, TBX1, OR10H2, MAP2K7, OR2S2, VENTXP1, ZHX3, MTNR1B, NEUROG3, IER3IP1, PHF2, EXTL1, GUCY1A2, PAPOLA, TKT, DOP1A, RNF185,
VAC14, VASP, CCIN, KIF5A, KCNA1, IFT38, BCL2, RDH8, CNR1, MID2, CRHR2, TMPRSS5, DGKZ, HCG4, NET1, ADRA1A, ZSCAN32, GJA9, PLXNB3, A4GNT, RAP1GAP, CACNA1F, FCGR1A, ZC2HC1C, EPCIP,
FFAR3, SNAPC4, GJA3, SLC35A2, QTRT2, DAGLA, KHDRBS1, KDM4C, DRP2, CCDC134, RPS24, RNF25, MCFD2, CHRM2, EPN2, HIGD2A, TRAPPC13, RPS10, KMT2D, AANAT, WNT6, AMELY, PCDHB1, PC, AVPR1A,
ATF5, CREBBP, NOS1, H4C4, PDZD7, VAV3, IGKV1-5, NPFF, DCAF4, GBF1, ZNF408, CDH7, PTGS2, GAPDH, PRR14L, TCF3, MAPK9, RTL8A, FHIP2B, TF, CLTCL1, CAV3, OR5I1, SIPA1L3, FMNL1,
AKT1, H2AC17, CNR2, DISC1, CDKL5, VDR, RPP38, ALPP, ACVR1B, SOX4, ECE1, CDCA4, H4C1, SIRPA, DEPDC5, SIX5, SMAD9, OR10C1, NME5, OXCT2, TEX2, EIF3E, ZXDB, GPR75, TACR3,
LRP2BP, KIF24, RPLP2, MECP2, ZNF507, PDGFB, H3C12, PPARD, SSBP1, EPS15L1, DOCK5, NSDHL, OR12D3, BPNT2, KCNJ4, ASCL3, FAM86C1P, WIF1, DCLRE1B, TMEM74B, PPP4R3B, PAX4, BTN2A3P, ZNF205-AS1, SDC2

Down-regulated or lower (300):
AARS1, ABCC8, ACOT9, ACP1, ADAM19, ADAMTS8, ADAMTSL4, ADCY10, ADGRD2, ADGRF1, AFF3, ALDOAP2, ALG6, ANKHD1, ANKS1B, APOF, ARFGAP2, ARHGAP28, ASMT, ATP2B3, ATXN3, ATXN7L1, AURKC, BLVRA, BRSK2,
BTG4, BTNL2, C2orf72, CAPN2, CAST, CAT, CBX8, CCNB1, CCR10, CDC14A, CELA2A, CFAP298, CHRD, CHRNA6, CINP, CNGB3, CNPY4, COIL, CRB1, CREBL2, CREG1, CROCCP3, CRYGC, CSNK1G3, CT62,
CTC1, CTNNA2, CTNNA3, CYP7B1, DAB1, DCLK2, DDR1-DT, DELE1, DENND1C, DGCR5, DLEU1, DNASE1, DNPEP, DPH5, DST, DUSP21, DXO, ECH1, EFR3B, ELOA2, ELP6, EML3, EPO, ESPL1, EXO1,
F11, FAABTP, FABP2, FAM149B1, FBXO24, FLJ11292, FNDC4, FOXL1, FSTL4, GABRB2, GALR1, GDNF, GLRA1, GLRA2, GNL3LP1, GNMT, GNPDA1, GOLGA6A, GON4L, GP2, GPR135, GPR4, GREB1, GRK3, GRTP1,
GTF2E2, HCRTR1, HMGN5, HSPB1, HUNK, ICAM4, IFNA10, IGH, IGSF9B, IKZF4, IL17RC, IPO9, JPH2, KCNA2, KCNAB3, KCNJ13, KHNYN, KIAA1654, KIR3DX1, KLF17P1, KLHL29, LDHB, LILRA5, LIMD1, LINC00260,
LINC00474, LOC100131298, LOC100287483, LOC145678, LOC157562, LOC202181, LPAL2, LPAR4, LRIT1, LRRN2, LRTM1, MAGEC3, MCHR1, MCM3AP-AS1, MDFI, MEA1, METTL25B, MRPL42, MRPS14, MTERF3, MTERF4, MTMR8, MYCBP, MYL10, MYO5C,
NCAPG, NDST3, NDUFA2, NENF, NEURL1, NEUROD2, NEUROD4, NHLH2, NOD1, NOL12, NPAT, NPPB, NR6A1, NRG2, NUDT7, NUP205, ONECUT1, OPRD1, OPRM1, OR12D2, OR2J3, OR7E19P, PARD6B, PARP1, PBOV1,
PCDHA2, PCYT1B, PIGC, PIK3R4, PIN1, PLD2, PNLIPRP1, PNPO, POGZ, POLR2H, POU6F2, PPP2R3C, PRDM14, PRKAG2, PRMT2, PRR5, PSMA4, PSMB6, PWAR5, PXMP4, RAB30, RAB3GAP2, RASAL2, RERE, RFPL3,
RNF141, RNFT1, RNLS, ROBO4, RPA1, RPL30, RPL34, RPL39, RPS15, RPS15A, RPS21, RPS23, RRP8, SCAMP2, SCN2B, SCTR, SDHB, SEC22A, SEMA3D, SERPINB13, SETDB1, SFRP5, SHLD2, SIPA1, SIRT4,
SIRT5, SLC13A4, SLC24A1, SLC25A30, SLC26A6, SLC35A1, SLC45A2, SMARCAL1, SNX4, SOX14, SOX2, SPATA31C2, ST8SIA2, ST8SIA3, SUPT20H, SYN3, TACR1, TAPT1, TBC1D22B, TBC1D29P, TBC1D2B, TBK1, TBX4, TBX6, TBXT,
TCP10L3, TDG, TDRD12, TENT4A, TES, TESPA1, THPO, TIMELESS, TIMP1, TJP1, TMCO1, TMCO6, TMEM238L, TMEM39B, TMEM63A, TMPRSS11E, TNK2, TNKS, TOP3A, TRAFD1, TRGV5, TRPV5, TTC22, TTC38, TXNRD2,
UBE2L6, ULK4, UNC45A, USP49, UTS2, VAMP4, VAV1, VPS41, WASHC3, WDR48, WDR59, WNT8B, ZCCHC14, ZCCHC4, ZIC4, ZNF197, ZNF208, ZNF221, ZNF235, ZNF280B, ZNF471, ZNF614, ZNF646, ZNF692, ZNF749

Gene set: HNF4A knockdown 96h A375
